Organism: Mus musculus
Source: Enrichr library HDSigDB Mouse 2021
Set type: gene signatures collected for Huntington's disease research
Resource: https://www.hdinhd.org/

Genes (149):
- Adam23 (a disintegrin and metallopeptidase domain 23)
- Ahcy (S-adenosylhomocysteine hydrolase)
- Alg13 (asparagine-linked glycosylation 13)
- Anxa2 (annexin A2)
- Anxa3 (annexin A3)
- Aqp3 (aquaporin 3)
- Arl6ip1 (ADP-ribosylation factor-like 6 interacting protein 1)
- Asb1 (ankyrin repeat and SOCS box-containing 1)
- Atp10d (ATPase, class V, type 10D)
- Atp6v0c (ATPase, H+ transporting, lysosomal V0 subunit C)
- B3glct (beta-3-glucosyltransferase)
- Bcor (BCL6 interacting corepressor)
- Btg3 (BTG anti-proliferation factor 3)
- Ccdc141 (coiled-coil domain containing 141)
- Cd68 (CD68 antigen)
- Cdx1 (caudal type homeobox 1)
- Ceacam20 (CEA cell adhesion molecule 20)
- Cep19 (centrosomal protein 19)
- Clmp (CXADR-like membrane protein)
- Cnot8 (CCR4-NOT transcription complex, subunit 8)
- Col4a1 (collagen, type IV, alpha 1)
- Cotl1 (coactosin like F-actin binding protein 1)
- Crisp4 (cysteine-rich secretory protein 4)
- Cyb5r3 (cytochrome b5 reductase 3)
- Dars2 (aspartyl-tRNA synthetase 2 (mitochondrial))
- Dmgdh (dimethylglycine dehydrogenase precursor)
- Dnajc3 (DnaJ heat shock protein family (Hsp40) member C3)
- Dpysl3 (dihydropyrimidinase-like 3)
- Elf3 (E74-like factor 3)
- Emc10 (ER membrane protein complex subunit 10)
- Epas1 (endothelial PAS domain protein 1)
- Epha4 (Eph receptor A4)
- Epop (elongin BC and polycomb repressive complex 2 associated protein)
- Eras (ES cell-expressed Ras)
- Ermard (ER membrane associated RNA degradation)
- Fabp5 (fatty acid binding protein 5, epidermal)
- Fam25a (family with sequence similarity 25, member A)
- Fbxo2 (F-box protein 2)
- Flnb (filamin, beta)
- Fundc1 (FUN14 domain containing 1)
- Galnt6 (polypeptide N-acetylgalactosaminyltransferase 6)
- Gas5 (growth arrest specific 5)
- Gnb4 (guanine nucleotide binding protein (G protein), beta 4)
- Gpa33 (glycoprotein A33 transmembrane)
- Grb10 (growth factor receptor bound protein 10)
- Grsf1 (G-rich RNA sequence binding factor 1)
- H2ac12 (H2A clustered histone 12)
- H2bc14 (H2B clustered histone 14)
- H2bc15 (H2B clustered histone 15)
- H3c13 (H3 clustered histone 13)
- H3c14 (H3 clustered histone 14)
- H3c2 (H3 clustered histone 2)
- H3c6 (H3 clustered histone 6)
- Hck (Hck proto-oncogene, Src family tyrosine kinase)
- Hmga1 (high mobility group AT-hook 1)
- Hnf4a (hepatic nuclear factor 4, alpha)
- Hspa8 (heat shock protein family A (Hsp70) member 8)
- Hspb8 (heat shock protein family B (small) member 8)
- Htt (huntingtin)
- Inpp5d (inositol polyphosphate-5-phosphatase D)
- Ivns1abp (influenza virus NS1A binding protein)
- Kat6b (K(lysine) acetyltransferase 6B)
- Kirrel2 (kirre like nephrin family adhesion molecule 2)
- Kpna2 (karyopherin subunit alpha 2)
- Lama1 (laminin, alpha 1)
- Lamc1 (laminin, gamma 1)
- Laptm5 (lysosomal-associated protein transmembrane 5)
- Lars2 (leucyl-tRNA synthetase, mitochondrial)
- Liph (lipase H)
- Lix1 (limb and CNS expressed 1)
- Lrrk2 (leucine-rich repeat kinase 2)
- Maoa (monoamine oxidase A)
- Mapt (microtubule-associated protein tau)
- Mbnl1 (muscleblind like splicing regulator 1)
- Mmrn2 (multimerin 2)
- Mob1b (MOB kinase activator 1B)
- mt-Nd3 (NADH dehydrogenase 3, mitochondrial)
- Myo7a (myosin VIIA)
- Myof (myoferlin)
- Nabp1 (nucleic acid binding protein 1)
- Napa (N-ethylmaleimide sensitive fusion protein attachment protein alpha)
- Nefl (neurofilament, light polypeptide)
- Nek3 (NIMA (never in mitosis gene a)-related expressed kinase 3)
- Niban1 (niban apoptosis regulator 1)
- Nod1 (nucleotide-binding oligomerization domain containing 1)
- Nomo1 (nodal modulator 1)
- Nr0b1 (nuclear receptor subfamily 0, group B, member 1)
- Ntn1 (netrin 1)
- Obsl1 (obscurin-like 1)
- Otx2 (orthodenticle homeobox 2)
- P2rx4 (purinergic receptor P2X, ligand-gated ion channel 4)
- Pdgfrb (platelet derived growth factor receptor, beta polypeptide)
- Peg3 (paternally expressed 3)
- Pim1 (Pim1, proto-oncogene, serine/threonine kinase)
- Plekhb2 (pleckstrin homology domain containing B2)
- Pmaip1 (phorbol-12-myristate-13-acetate-induced protein 1)
- Poli (polymerase (DNA directed), iota)
- Pttg1 (pituitary tumor-transforming gene 1)
- Pygb (brain glycogen phosphorylase)
- Relb (Relb proto-oncogene, NFKB subunit)
- Rgs9 (regulator of G-protein signaling 9)
- Rnps1 (RNA binding protein with serine rich domain 1)
- Rpe (ribulose-5-phosphate-3-epimerase)
- Rpl29 (ribosomal protein L29)
- Rpl3 (ribosomal protein L3)
- Rpl34 (ribosomal protein L34)
- Rplp0 (ribosomal protein lateral stalk subunit P0)
- Rps13 (ribosomal protein S13)
- Rps2 (ribosomal protein S2)
- Rps6ka1 (ribosomal protein S6 kinase A1)
- Rras2 (RAS oncogene related 2)
- Rrbp1 (ribosome binding protein 1)
- S100a10 (S100 calcium binding protein A10 (calpactin))
- S100a13 (S100 calcium binding protein A13)
- Sdc2 (syndecan 2)
- Serinc3 (serine incorporator 3)
- Sfmbt2 (Scm-like with four mbt domains 2)
- Sfrp4 (secreted frizzled-related protein 4)
- Sh3bp4 (SH3-domain binding protein 4)
- Shfl (shiftless antiviral inhibitor of ribosomal frameshifting)
- Slc12a2 (solute carrier family 12, member 2)
- Slc1a3 (solute carrier family 1 (glial high affinity glutamate transporter), member 3)
- Slc47a1 (solute carrier family 47, member 1)
- Snrpa1 (small nuclear ribonucleoprotein polypeptide A')
- Snrpf (small nuclear ribonucleoprotein polypeptide F)
- Spp1 (secreted phosphoprotein 1)
- Stmn2 (stathmin-like 2)
- Suclg2 (succinate-Coenzyme A ligase, GDP-forming, beta subunit)
- Swt1 (SWT1 RNA endoribonuclease homolog (S. cerevisiae))
- Syngr2 (synaptogyrin 2)
- Tbc1d13 (TBC1 domain family, member 13)
- Tdg (thymine DNA glycosylase)
- Tex15 (testis expressed gene 15 meiosis and synapsis associated)
- Tex264 (testis expressed gene 264 ER-phagy receptor)
- Tgds (TDP-glucose 4,6-dehydratase)
- Tmem132c (transmembrane protein 132C)
- Tmem64 (transmembrane protein 64)
- Trh (thyrotropin releasing hormone)
- Trpm1 (transient receptor potential cation channel, subfamily M, member 1)
- Trub1 (TruB pseudouridine (psi) synthase family member 1)
- Ttc27 (tetratricopeptide repeat domain 27)
- Ttn (titin)
- Ubd (ubiquitin D)
- Uggt2 (UDP-glucose glycoprotein glucosyltransferase 2)
- Ulbp1 (UL16 binding protein 1)
- Upp1 (uridine phosphorylase 1)
- Wdfy1 (WD repeat and FYVE domain containing 1)
- Zfp42 (zinc finger protein 42)
- Zic5 (zinc finger protein of the cerebellum 5)

Gene list: Differentially Expressed Genes In Htt-null mESCs GSE92905
Study: GSE92905
